Notch4 Governs Viral Infections GSE159584 1
Mus musculus, Enrichr library RNAseq Automatic GEO Signatures Mouse

Study: GSE159584
Set type: genes differentially expressed between conditions of a GEO RNA-seq study

Up-regulated or higher (250):
Slc40a1 Gm10912 Diras2 Zfyve9 Gpc5 Dcx Cidec Meis1 Syt1 Cd79a H2-T27 Slc5a1 Hpgd Ccl6 Rag2 Pou2af1 Cd33 6430548M08Rik Tph1 Clca1 Gm6726 Bpifb1 Fabp1 Pdgfrl Dok6
Gm16503 Zfp979 Lrat Cacnb2 Cma1 Gm6019 Fstl4 Dntt Gpr149 Cyp3a41b CR974586.6 Gm17205 Klrb1c Aqp9 Dnah7b Mak Sorbs2 Crb1 Adgrl2 Slc41a2 Prss35 Myo7a AC244694.1 Bche Gm6264
C4bp Atp8b5 Lepr Dcdc2a Maml3 Fbn2 Chst3 Trim7 Fbn1 Cfap97d2 S1pr5 Trim66 Mef2c Gdf15 Tmeff2 Mrgprc2-ps Col6a6 Fcna Arhgap6 GM13225 Slc22a13 Fat2 Gm8601 Gm14357 Hes7
Hbb-bt Srpk3 Hbb-bs Gm28362 Chrna5 Krt19 Ctnna3 Ceacam12 Myh15 Robo1 Ebf1 Krt79 4930512M02Rik Rnase6 Stk36 Dgkk Rab44 Gm3298 Asb4 Plet1 Klra4 Mlip Gm2316 Lamb1 Cpne6
Slc6a18 Slc6a4 Hcn1 Dnah7c Alas2 Myh7 Cr2 Cfap70 Nfib Sv2b Tead1 H2-DMb2 Uba1y Ear1 Asxl3 Iglv2 Igkv14-126 Agbl2 Pramel45 Ffar4 Syt17 Chi3l1 Ppp4r3c2 Nherf2 Prss30
Foxp2 Dnah9 Pramel42 Siglecg Speer4e1 Ntng1 Bpifa1 Padi4 4933427I04Rik Fmo2 Tbx20 Pcdh15 Hba-a1 Rps3a2 Cd209g Col4a5 Ms4a1 Fcgrt Igkv1-135 Rtp3 Prom1 Pcdh7 Bank1 Capza1-ps1 Nol3
Cacna1f Snca Tmem266 Bcl11a Adgrb3 Onecut2 Adgrf5 Ly6h Tcf4 Gm15459 Gapdhrt Sftpa1 Spag16 Plce1 5031410I06Rik Bglap3 Gm13081 Vmn1r-ps73 Hacd1 Lep Slco2b1 Gm14226 Fam216b Amd2 Pcdhb4
Dmxl2 Sec14l3 Rpap3-ps2 Nectin3 Spib Tmprss11g Iglv3 Gm13988 Cbr2 Scgb1a1 Mylk4 Gm44984 Mug3-ps Grin2b Plxdc2 Pon1 Gm2310 Fcer2a Siglecf Gnb3 Ptprz1 Igkv17-121 Dnai7 Marchf1 Reg3g
BC035947 Aldh1a1 Opcml Astn1 Gab2 Lsamp Gdap1 Sp110-ps1 Mylk A330044P14RIK Dclk1 Ackr3 Ntm Vcan Hydin Gm31663 Gm8956 Gabrg3 Col4a1 Slc1a3 Cd19 Sfxn5 GM9864 Gabrp Pld5
Ptpn3 Vstm2a Lifr RP24-77E13.10 Scd1 GM11027 Kcnb2 Gm17084 Kalrn Hba-a2 Samd4 Sort1 Cntn4 Scgb3a2 S100a1 Gm6882 Fam13a Tmtc1 Wfdc2 Obox4-ps28 Dock3 Sftpd Scgb3a1 Rps3a3 Fam81a

Down-regulated or lower (250):
Trac, Rab19, Nmi, Syt11, Slfn8, Ifit1, Med7, Pdcd1, Adar, Mapkapk3, Tgtp2, Prg4, Cd5, Serpina3g, Endod1, Cd6, Gpr68, Zap70, Fam110a, Ifit1bl1, Gata3, Tlr7, Naa20, Ifi35, Oas2,
Sla, Icos, Maf, Igsf9b, Aftph, Ppa1, Glrx, Mndal, Phf11b, Rigi, Gbp10, Ly6a, Ifi208, Bcl3, Slco3a1, Rbbp5, Cd82, Znfx1, Oas3, Izumo1r, Gm6637, Cd28, Slc39a4, Hacd3, Crbn,
Trafd1, Psmb9, Lamc1, Ncmap, Rbl2, Aopep, Ifi47, Lpxn, Pml, Trim21, Bst2, Cnp, Gbp9, Vps54, Atp10a, Ehd3, Isg20, Phf11a, Cd3g, Csrp1, Cish, Gm43302, Angptl2, Snw1, Irgm2,
Acsbg1, Eeig1, Ttc39b, Lclat1, Dgat1, Ccr4, Parp10, Sdf4, Tgtp1, CR936839.1, Mcm6, Ifi206, Vmp1, Trim14, Iigp1, Rora, Ifit3b, Ltb, Ifngr1, Oas1a, Parp14, Rnf213, Tmem140, Trp53i11, Lime1,
Ms4a6b, D16Ertd472e, Slamf1, Cysltr2, Rnf114, Ccr6, Tbrg1, Klrg1, Foxp3, Samhd1, Sh2d2a, Igtp, Gvin1, Abcb1a, Ogfr, Slfn5, Nt5c3, Shisa5, Ncoa7, Gvin3, Ikzf2, BC094916, Dhx58, Stat1, Mx1,
Jak3, Trim30d, Hif1a, Ifit3, Tnfsf8, Gbp2, Xaf1, Il12rb1, Tnfrsf9, Ifi27l2a, Ccr2, Trim59, Casp8, Cldnd1, Ifi209, Mxd1, Crmp1, Daxx, Apol9a, Ldlrad4, Iigp1c, Sdcbp2, Pttg1, Ccnd2, Parp12,
Ifi203, Slfn1, Cd226, Parp11, Tnfrsf4, Rnaset2a, Ciao2b, Gbp2b, Nt5e, Il2ra, Mov10, Cxcr6, Nlrc5, Rps2-ps10, Pkp3, Uba7, Gm12250, Gvin2, Cmpk2, Got1, Epsti1, Rnf125, Mif4gd, Cd2, Ttc39c,
Apol9b, Cd27, Gbp6, 1600014C10Rik, Prdm1, Ndfip1, Itgae, Penk, Usp18, Inpp4b, Hopx, Gimap7, BC147527, Shfl, Tap1, Rtp4, Ms4a4b, Sting1, Gbp8, Herc6, Rnf139, Tnfsf10, Cd247, Cxcr3, Ddx60,
Batf, Pvrig, Lgals3bp, Ctla2b, Adam8, Cd4, Il2rb, Dtx3l, Dpp4, Ccr8, Plcb3, Stat2, Sla2, Phf11c, Gm8369, Ebi3, Itpk1, Cd3e, Samsn1, H2-T22, Samd9l, Slc52a3, Gbp4, Trim34a, Ctla4,
Pear1, Mitd1, Gbp7, Odc1, Socs1, Gimap9, Tnfrsf18, Plaat3, Crem, Slc25a19, Gng12, Parp9, Gm12185, Ccr3, Irgm1, Tap2, Slc25a22, Gzmb, Zbp1, Asb2, Gvin-ps6, Gbp3, Arl6ip1, Trim30a, Ikzf4
